SZT2
Homo sapiens, Enrichr library LINCS L1000 CRISPR KO Consensus Sigs

Set type: genes differentially expressed after knockdown, knockout, mutation or overexpression of the named gene
Resource: https://maayanlab.cloud/sigcom-lincs/#/Download

Up-regulated or higher (242):
ABCC4, ACOT7, ACP5, ACTN1, ADARB1, ADGRL2, AHNAK2, AHSP, AKAP11, AKR7A2, AKT3, ALAS2, ALOX5AP, AMMECR1, AMPD3, ANO10, ANXA3, APOBEC3B, AQP3, ARG1, ARMCX1, ARNT2, ARPP19, ATP10D, ATP8A1,
BANK1, BASP1, BBOX1, BCAS3, BCL2A1, BIRC3, BMP2K, BPI, BTN3A2, BTN3A3, CAMP, CAPN3, CAPN6, CCL19, CCL4, CCL5, CCNB2, CCR7, CD19, CD247, CD3D, CD40, CD69, CD79A, CD83,
CD8A, CDH3, CDHR1, CEACAM6, CEACAM8, CELSR1, CHD7, CKB, CLC, COCH, COG7, COL4A3, COL4A5, COL4A6, COL7A1, CPA3, CRISP3, CSF2RB, CST7, CTSW, CWH43, CXCL1, CXCL10, CXCL11, CXCL12,
CXCL13, CXCL6, CXCL9, DEFA4, DNMT3A, DUSP2, EGR2, EGR3, ELANE, ENO3, EPB42, EPHB2, EPHX2, EREG, FCN1, FLNA, FOSL2, G6PD, GBP1, GOLM1, GPM6B, GZMA, GZMB, GZMK, HBD,
HERC2, HMBS, HPGD, IDI1, IDO1, IFITM1, IGFBP4, IKBKE, IL21R, IL2RB, IL2RG, IL32, IRF8, IRS2, ITK, JCHAIN, JMJD6, KAT2B, KLF1, KLF11, KRT1, LAMP3, LBH, LCK, LCN2,
LMO4, LRP2, LTF, LXN, LY75, LYPD3, MAGEA3, MAGEA6, MAN1C1, MAP7, MCM2, MICAL2, MLPH, MMP8, MMP9, MNDA, MPO, MS4A1, MS4A3, MSMO1, MSRB2, NEBL, NES, NETO2, NFATC3,
NFE2L3, NFKBIE, NKG7, NLRP2, NPR3, NR4A1, NR4A2, NR4A3, NUSAP1, ORC1, P3H2, PAX5, PDZK1IP1, PDZRN3, PER1, PIK3CD, PIP4K2A, PKM, PLAGL1, PLAT, PLEK, PMEL, POU2AF1, PPM1H, PRG2,
PRKCA, PRR15L, PRTN3, PRUNE2, PTGER4, PTK2, RAB38, RAD23B, RASGRP1, RBM38, RFTN1, RGS1, RNF144A, RNF167, RUNX3, S100A12, S100A9, SDCBP, SELENBP1, SERPINA1, SERPINI1, SFRP1, SIK1, SLC22A4, SLC27A2,
SLC2A1, SLC4A1, SLC7A5, SMC1A, SNCA, SOCS1, SPAG1, SPOCK2, SPRY2, SRD5A1, SRGN, STAT1, STUB1, SVIL, TAL1, TARP, TATDN2, TCIM, TFF1, TGFBI, TGM2, THBD, TLE4, TMEM158, TNC,
TNFAIP3, TNFRSF9, TNS1, TRAF1, TRAF5, TTN, TYR, TYRP1, VCAM1, VEGFA, WT1, WWC3, XCL1, XK, XPO7, ZC3H12A, ZNF185

Down-regulated or lower (245):
NDUFV2, DHRS2, GLUL, EIF3A, CEPT1, NLGN4X, COMP, MOB4, GPX4, METTL5, SPTBN1, EIF5A, RNF14, RGS10, GRK2, PLAAT3, NPTX2, MYOF, PSMB1, STEAP1, SSR3, POLG2, CITED1, PSMA6, EPS8,
ID2, CNOT4, WASHC3, SPINK1, RPL14, AHNAK, SELENOP, THBS4, RAMP1, CX3CR1, EPCAM, ADI1, RPS25, S100B, TBCA, ANXA1, ASRGL1, HEBP2, RNF141, SCD5, ALB, TGFBR2, CSNK1A1, SSBP1, CCN2,
EIF2S3, AMBP, ARHGAP29, ABCG2, CFH, NPY1R, ACSL4, THBS2, BRD2, GPX3, SNAP25, AEBP1, MXRA5, WSB1, OSTF1, PPP3R1, NSA2, MAOA, CLEC2B, PERP, GADD45A, PCM1, MYCBP, IPO13, RNASET2,
GSTM3, CARMIL1, MT1E, F13A1, SLC38A2, MRPL18, NRN1, TCTN2, AMDHD2, CFI, TFPI, F2RL1, CASP2, SCGB2A1, SERPINF1, STMN2, FAU, TXN, CP, PAPSS1, PRKAR2B, KHDRBS3, PLPPR1, CCNG2, GSN,
MAPT, CLEC3B, TXNIP, SPP1, SERPINA5, PRDX3, AKR1C2, ACYP2, LGALS4, ITIH2, YWHAE, MTUS1, CTSZ, DSP, NPM1, VSIG4, TF, SELENOF, NUDT11, S100A10, SCAF11, TM9SF3, TPD52, FAP, PTP4A3,
EFNA1, CFD, SERPINA3, KRT8, REEP1, MECOM, AKR1C1, DSTN, AGPS, CTNNB1, CEBPA, CRIP1, FDX1, FKBP5, HSD17B2, TM4SF4, DBI, RBP4, HSBP1, CLIC1, ATP1B3, CASP10, OPHN1, TANK, AGAP1,
RWDD1, FADS3, HNRNPL, TIMP3, COLEC12, DYNLL1, IL1R1, MERTK, HSPA1A, SDC2, AKR1C3, RGS5, NDUFC1, ADIRF, VPS35, HK2, SCARB2, ELOVL2, MFAP5, YIPF5, LYN, SLC6A1, MGP, NDUFB8, SAT1,
APOD, TMEM259, EEF1B2, SCRG1, IFI6, PPP1R1A, PTPRN2, RPS8, APOC2, ITCH, SLC35E3, SCN3A, CAMK2N1, MYO6, AKAP12, GAPDH, PLIN1, GNAS, DEF8, USP7, ASPN, SCG2, CXADR, KRT18, SFPQ,
PLAC8, TMT1A, NUTF2, EMP1, BEX1, PLA2G2A, ALDH1A1, DYNLRB1, CYBA, MT1M, MBD2, SEM1, PEG3, KRAS, CD99, INSR, SHTN1, SYT1, LIMS1, ZNF165, HOXC6, ZMAT3, CASP8, MSX1, A2M,
IGFBP5, GLOD4, KRT19, GSTO1, MPHOSPH6, IFIT1, DCN, TAF9B, PFDN5, RBBP4, CPVL, PRNP, SLK, ABHD3, MAP2K5, ATP5MG, CALHM2, CES1, MDK, DKK1
